Set: Dapagliflozin_SNU-1
Species: Homo sapiens
Database: Harmonizome dataset Tahoe Therapeutics Tahoe 100M Perturbation Atlas
Description: Dapagliflozin perturbation in SNU-1 cell line (Tahoe Therapeutics)
Set type: drug perturbation
Association: gene-drug perturbation associations by differential expression of gene following drug perturbation
Measurement: gene expression by RNA-seq

Increased expression (100):
NFAT5 PDE4B EEF2 CPED1 SSBP2 KMT2E CRIM1 TMSB4X MINDY2 ZEB1 HSPA5 QKI NCOR1 HSP90B1 NFIA ENOX1 RBMS3 RBPJ LPP PDGFC FOXP1 ECT2 ERO1A COPA GNPDA1
HELZ MKLN1 TJP1 EIF4A2 SPATS2L CAMKMT INPP4B SETD5 MSI2 LOC112694756 FBLN2 ELOVL5 PPP2R2A SPTBN1 FKBP10 CALR RNF145 ZNF292 NBEA DHFR DYRK1A CDC73 SENP6 CNOT6L TNFRSF11B
EPS8 HDLBP PPP1R15A GPHN GOLGA4 WAC TTC3 KMT2C SOX6 NCKAP1 EFNA5 TRERF1 EVI5 GCNT1 KDM3A NF1 FNDC3B RAD23B BACH2 RBM39 RNMT EEF1A1 PUM2 ATOSA NUFIP2
TNRC6B B3GALT1 KDM2A LCORL UBA6 HNRNPU PIP5K1A OGA UBR5 KDM6A ANKRD11 SFTPA2 MLEC NAMPT RLF TRA2A ARHGEF10 YAP1 FXR1 GOLGA2 NUP58 NOP58 ANXA1 PLXNA1 ITCH

Decreased expression (100):
GAPDH PTMA PKM UBC AHNAK RPS8 TPT1 RPS27A RPL23 RPL35A PDE4D RPS6 S100A6 ARL4C RPL9 ENO1 ACTG1 RPLP1 TXNRD1 RPL26 RPL37A RPLP2 RPS13 RPL31 RPL34
RPS23 RPS3 RPS19 RPS12 PCBP2 S100A4 POTEF RPL12 LDHA RTN4 TMSB10 ITGB1 RPS25 EIF1 IFI16 FLNB RPS21 S100A10 MYL12B RPL19 S100A9 RPL5 GBE1 CCND1 HSP90AA1
HSPB1 RPL36 CITED2 RACK1 MYL6 RPL30 RPS24 RPL8 SCD RPS27 EIF4A1 ARL6IP1 RPL28 B2M RPL18 RPL36A MT2A BMP10 RPS15 EEF1G RPS11 SLC38A2 RPL32 RHOA IMMP2L
PFN1 CD55 RPS29 RPL11 RPL7A PRDX2 NAP1L1 RPL27A PTMS RPS14 RPS17 PABPC1 SERPINB1 RPL15 LDHB UQCRB KLF3 RPS5 IGF2 RPS16 RPL17-C18orf32 RPS10 S100A11 ATF4 EIF2S2
